Gene list: Almonertinib (mesylate)_HepG2/C3A
Species: Homo sapiens
Database: Harmonizome dataset Tahoe Therapeutics Tahoe 100M Perturbation Atlas
Description: Almonertinib (mesylate) perturbation in HepG2/C3A cell line (Tahoe Therapeutics)
Set type: drug perturbation
Association: gene-drug perturbation associations by differential expression of gene following drug perturbation
Measurement: gene expression by RNA-seq

Increased expression (100):
SERPINE1 C3 SPTBN1 IGF2 APOB FNDC3B ITGA2 VEGFA RPS12 FN1 CFB AFDN TNS1 EEF1A1 RPL3 TF EIF3A HSP90AB1 MYH9 RPL26 TNFAIP3 EEF2 LRRTM4 HIVEP2 SDC4
DHRS2 SMAD3 RALGAPA2 IQSEC1 CCNY HNRNPA1 ZMIZ1 PEG10 MAP4K4 EIF4B RPL6 JAG1 NKD1 MT2A NCKAP1 ICAM1 MTSS1 DDIT4 HLF MACF1 SAMD4A RPL37A LRMDA DSPP IGF2BP2
ABTB3 SHB ARHGEF12 A2M ELL2 PLEC ATP1A4 BRD4 EEF1G RBM33 CAMTA1 MYO1B ENO1 FOXN3 MDM2 HELZ SVIL P4HB NEDD4L RPL13A RSRC2 FAT1 SORL1 UBA6 SET
EPAS1 FTH1 HSPA8 B4GALT5 NFKBIA HIF1A FHIP1A HNRNPM ACSL5 RPS17 PPP1R15A HNRNPH1 RPL5 FLNB MED13L PTK2 TNIP1 HNRNPH3 RB1CC1 RAD23B BCL2L1 YAP1 NACA CALU ITPR2

Decreased expression (100):
AKAP12, FTL, TIMP1, TPT1, APOA2, GAPDH, TM4SF1, RPS24, EHBP1, ACSL4, STAU1, SLC38A2, PLIN2, FRMD5, CP, HSPA5, RPLP1, AHSG, VCL, SERPINA3, GPC6, ZBTB20, RPLP0, PERP, ASPH,
GMDS, H1-0, TMSB10, PNRC1, DCBLD2, APOE, TFPI, YWHAZ, IRF2BP2, PDIA3, SERPINA1, HSP90AA1, RPL34, TPM4, ITGAV, FMNL2, TRIM26, SOX5, GNAS, NPAS2, RRBP1, MARCKS, SCD, PDLIM5, PKM,
GCC2, PTPRK, ZMYND8, GPC3, DST, ARIH1, RPL31, EIF1, NDRG1, NPR2, KDM3A, EML4, PTCHD4, GDF15, CAMK2N1, EIF4G3, RPL35A, CDK6, RPS6KA3, MAML2, FAM135A, ROCK2, NCOA7, ASH1L, P4HA1,
EIF2AK2, KRT18, TMEM123, MAGI2, VDAC1, DLC1, HDLBP, RPS19, INTS6, AHNAK, GNAQ, GK, STAT1, VIM, BMPR2, TUT4, LMO7, ARFGEF2, KIF21A, ZNF638, ESF1, ARID4B, PLA2G2A, ERBIN, PARP4
